Organism: Homo sapiens
Source: Harmonizome dataset Tahoe Therapeutics Tahoe 100M Perturbation Atlas
Set type: drug perturbation
Association: gene-drug perturbation associations by differential expression of gene following drug perturbation
Measurement: gene expression by RNA-seq

Increased expression (100):
TM4SF1, HSPA5, ERO1A, ROBO2, HSP90AB1, TFPI2, MCL1, PLOD2, HSP90B1, GRAMD1B, ZFAND3, MT2A, MACF1, APP, HNRNPA2B1, FAM107B, AHNAK, SOD2, HNRNPC, ABL2, EEF2, CXCL8, ITGB1, FMNL2, P4HB,
FNDC3B, COXFA4L3, FLNB, POLR2A, PPP1R15A, CALR, TPM3, HNRNPA1, PCBP2, EEF1A1, RAB7A, ARIH1, ZSWIM6, DYNC1H1, LAMC2, ELL2, NEDD4L, COPA, APLP2, HSPA8, ZEB1, SPTBN1, TRA2A, USP36, BHLHE40,
WAC, MYH9, HNRNPU, DOCK4, RAB1A, UPP1, PUM1, CNOT1, PTK2, FOS, ITGA2, FUS, CANX, LRRC23, NAV3, PFKFB3, PSMD14, DYRK1A, PTGES2, CXCL2, DIP2B, GLS2, MYL6, ABTB2, HOOK2,
TRIO, ANXA2, NCKAP1, EIF1, GBE1, PDIA3, SPAG9, JUN, SIK3, ANXA5, PTPRJ, ZC3H11A, MARCHF6, PYGL, SFTPA2, HSP90AA1, P4HA1, PDIA6, GANAB, HIVEP2, RNF145, HELZ, SLC9A1, RLF, FNBP1L

Decreased expression (100):
ACTG1, TMSB10, IGF2, PDE4D, POTEF, VIM, CMIP, PTMA, KTN1, PM20D1, SLC38A2, FTL, BICC1, ZBTB20, NEGR1, TBC1D8, RPL19, SRGAP1, RPL37A, PFN1, RPLP1, TXNRD1, RPS3, NQO1, IGFBP4,
RPS27A, RPL9, ERBIN, NTN4, TFPI, RPL36, GAPDH, RPS8, RPS21, EIF5B, EDIL3, RPS23, RPS29, GPRC5A, RPS17, RPL35A, EGFR, TPM4, DOCK5, RTN4, PKM, RPS12, ZFHX3, NNMT, MAP3K20,
RPS19, SEMA3A, RPL11, MAP1B, MAML3, RPL31, RPL26, NFE2L2, PSMA7, BASP1, COX4I1, HMGA1, CITED2, RPS25, RPL37, EGR1, EFNA5, DST, RPS6, SRSF11, KPNB1, NCEH1, TPM1, RPLP0, USP34,
TNRC6B, NR4A2, ATP5F1E, MTHFD1L, ADGRG6, PRR16, RPL5, RPS10, BABAM2, CUX1, SLC25A5, BCAS3, RPS5, NUCKS1, RPLP2, MIS18BP1, GNAS, RPL30, SHANK2, CALD1, RACK1, RPS24, CENPF, DDAH1, LMNA

Gene set: EX229_NCI-H2030
EX229 perturbation in NCI-H2030 cell line (Tahoe Therapeutics)
